Set: EX229_SNU-1
Species: Homo sapiens
Database: Harmonizome dataset Tahoe Therapeutics Tahoe 100M Perturbation Atlas
Description: EX229 perturbation in SNU-1 cell line (Tahoe Therapeutics)
Set type: drug perturbation
Association: gene-drug perturbation associations by differential expression of gene following drug perturbation
Measurement: gene expression by RNA-seq

Increased expression (100):
PDE4B, PDE4D, HSP90AA1, HDAC9, SOX6, PKM, HSP90AB1, ENO1, EEF2, ANXA1, AHNAK, EEF1A1, HSPA8, EML4, HSPD1, GPHN, HNRNPA2B1, EZR, MYO5C, GBE1, FOXP1, MLIP, ZNF608, PTPRG, AGAP1,
GSE1, B3GALT1, PRELID2, DNAJC5, RAB27B, HNRNPA1, PDGFC, CPED1, PRKDC, STAT1, LOC102724023, FNIP1, MKI67, SPATS2L, NPM1, SSBP2, BMP2K, GNPDA1, HUWE1, ZBTB38, DYNC1H1, NAB1, PCBP2, RABGAP1L, EIF2AK2,
APLP2, CTNNA1, SGMS2, FAF1, FHIT, SPTAN1, FHAD1, DST, ANKRD36, LDHA, CRPPA, FER1L6, CLTC, SEPTIN9, TMEM65, FNDC3B, IMMP2L, ARHGAP25, ASAP1, ANKRD17, TRIP12, NAP1L1, ANLN, HIBCH, TCF7L2,
VTI1A, MACROD2, ASCC3, EIF4G1, FAT1, ALDH3A2, EIF4G2, LARS1, GALNT5, SFPQ, ATP9B, EGFR, SLC7A1, NFKB1, SPTBN1, SERBP1, FER, TSC22D1, INPP4B, HECTD1, TAOK1, SYNE2, GLI2, ANXA3, MACF1

Decreased expression (100):
- PTMA (prothymosin alpha)
- HSPA5 (heat shock protein family A (Hsp70) member 5)
- S100A6 (S100 calcium binding protein A6)
- TMSB4X (thymosin beta 4 X-linked)
- GAPDH (glyceraldehyde-3-phosphate dehydrogenase)
- ZBTB20 (zinc finger and BTB domain containing 20)
- ZNF292 (zinc finger protein 292)
- ACTG1 (actin gamma 1)
- RPL35A (ribosomal protein L35a)
- VCL (vinculin)
- RBPJ (recombination signal binding protein for immunoglobulin kappa J region)
- RPL34 (ribosomal protein L34)
- GNAS (GNAS complex locus)
- ERO1A (endoplasmic reticulum oxidoreductase 1 alpha)
- QKI (QKI, KH domain containing RNA binding)
- RPS6 (ribosomal protein S6)
- TNRC6B (trinucleotide repeat containing adaptor 6B)
- RBM39 (RNA binding motif protein 39)
- MT2A (metallothionein 2A)
- PNISR (PNN interacting serine and arginine rich protein)
- EVI5 (ecotropic viral integration site 5)
- GARS1 (glycyl-tRNA synthetase 1)
- KDM3A (lysine demethylase 3A)
- GOLGA4 (golgin A4)
- RPL36 (ribosomal protein L36)
- FTL (ferritin light chain)
- RPLP1 (ribosomal protein lateral stalk subunit P1)
- RPS19 (ribosomal protein S19)
- RPL26 (ribosomal protein L26)
- WSB1 (WD repeat and SOCS box containing 1)
- EIF1 (eukaryotic translation initiation factor 1)
- BRWD1 (bromodomain and WD repeat domain containing 1)
- SLC38A2 (solute carrier family 38 member 2)
- TMSB10 (thymosin beta 10)
- PFN1 (profilin 1)
- HSPB1 (heat shock protein family B (small) member 1)
- PPP2R2A (protein phosphatase 2 regulatory subunit Balpha)
- NAMPT (nicotinamide phosphoribosyltransferase)
- RPLP2 (ribosomal protein lateral stalk subunit P2)
- PUM2 (pumilio RNA binding family member 2)
- RPL11 (ribosomal protein L11)
- S100A9 (S100 calcium binding protein A9)
- CD55 (CD55 molecule (Cromer blood group))
- HSP90B1 (heat shock protein 90 beta family member 1)
- B2M (beta-2-microglobulin)
- PNRC1 (proline rich nuclear receptor coactivator 1)
- CRIM1 (cysteine rich transmembrane BMP regulator 1)
- USP3 (ubiquitin specific peptidase 3)
- TAX1BP1 (Tax1 binding protein 1)
- PARD3 (par-3 family cell polarity regulator)
- KMT2E (lysine methyltransferase 2E (inactive))
- SESN2 (sestrin 2)
- RPL7A (ribosomal protein L7a)
- RPL27A (ribosomal protein L27a)
- TFDP2 (transcription factor Dp-2)
- RPL31 (ribosomal protein L31)
- SCD (stearoyl-CoA desaturase)
- ROCK1 (Rho associated coiled-coil containing protein kinase 1)
- RPL9 (ribosomal protein L9)
- CDC73 (cell division cycle 73)
- BCAS3 (BCAS3 microtubule associated cell migration factor)
- CITED2 (Cbp/p300 interacting transactivator with ED-rich tail 2)
- LATS2 (large tumor suppressor kinase 2)
- SREBF2 (sterol regulatory element binding transcription factor 2)
- RTN4 (reticulon 4)
- RPS21 (ribosomal protein S21)
- FAM162A (family with sequence similarity 162 member A)
- RB1CC1 (RB1 inducible coiled-coil 1)
- PHIP (PHIP subunit of CUL4-Ring ligase complex)
- FBXL20 (F-box and leucine rich repeat protein 20)
- AUH (AU RNA binding methylglutaconyl-CoA hydratase)
- RPS8 (ribosomal protein S8)
- RAD21 (RAD21 cohesin complex component)
- MAP4K5 (mitogen-activated protein kinase kinase kinase kinase 5)
- TOMM20 (translocase of outer mitochondrial membrane 20)
- TFG (trafficking from ER to golgi regulator)
- PHF3 (PHD finger protein 3)
- ABHD12 (abhydrolase domain containing 12, lysophospholipase)
- KLHL24 (kelch like family member 24)
- HMGB2 (high mobility group box 2)
- RPL28 (ribosomal protein L28)
- ARID4B (AT-rich interaction domain 4B)
- RPL23 (ribosomal protein L23)
- VGLL4 (vestigial like family member 4)
- OGA (O-GlcNAcase)
- MAP3K2 (mitogen-activated protein kinase kinase kinase 2)
- RPS29 (ribosomal protein S29)
- RHEB (Ras homolog, mTORC1 binding)
- PTBP2 (polypyrimidine tract binding protein 2)
- KIF13A (kinesin family member 13A)
- RPL36A (ribosomal protein L36a)
- RNMT (RNA guanine-7 methyltransferase)
- RPLP0 (ribosomal protein lateral stalk subunit P0)
- MYL12B (myosin light chain 12B)
- RPL19 (ribosomal protein L19)
- TBL1XR1 (TBL1X/Y related 1)
- HLA-B (major histocompatibility complex, class I, B)
- DDIT4 (DNA damage inducible transcript 4)
- OSBPL9 (oxysterol binding protein like 9)
- POU2F1 (POU class 2 homeobox 1)
